GSE168587,GSE168752_3_v_1_tp53_human
Homo sapiens, Harmonizome dataset RummaGEO Gene Perturbation Signatures

h9 wt esc rep sex female hescs vs h9 tp53 ko npc rep sex female hescs (RummaGEO, )

Study: GSE168587, GSE168752
Link: https://rummageo.com/term-search?q=GSE168587,GSE168752
Set type: gene perturbation
Association: gene-gene perturbation associations by differential expression of genes across RNA-seq samples from NCBI GEO
Measurement: gene expression by RNA-seq

Increased expression (937):
AADAT, ABAT, ABCA5, ABCC4, ABITRAM, ACVR2A, ADAM17, ADAMTS9, ADAMTSL4-AS2, ADAT1, ADCYAP1, ADH1A, ADH1B, AFF3, AGO3, AGO4, AHI1, AIM2, AKAP6, AKT3, ALDH5A1, ALG9, AMER2, AMPH, ANKFN1,
ANKMY2, ANKRD13A, ANKRD26, ANKRD31, ANKRD36B, ANKRD36C, ANKRD42, ANKRD44, ANKRD45, ANKRD55, ANKRD6, ANKS1B, ANTXR1, ANTXR2, AP3M1, AP3M2, AP4B1, APAF1, APBA1, APOLD1, APPBP2, APPL2, ARHGAP21, ARHGAP24, ARHGAP28,
ARHGAP6, ARHGAP9, ARHGDIB, ARHGEF7, ARID4A, ARK2C, ARL10, ARL2BP, ARL4C, ARL6IP1, ARMC3, ARMCX3, ARMCX5-GPRASP2, ARPIN-AP3S2, ARRDC3, AS3MT, ASB8, ASCL1, ASIC5, ASXL1, ASXL3, ATAD2, ATAT1, ATF7, ATP13A4,
ATP2B1, ATP7A, ATP9A, ATPSCKMT, ATXN7, AVIL, B3GNT5, B4GALNT2, BAALC, BACE1, BACH2, BAZ2B, BBOF1, BBS5, BCL11B, BEST1, BIVM, BMPR1B, BORA, BORCS7, BRCA1, BRIP1, BTBD19, BTBD9, BTG1,
C2CD3, C3orf70, C4orf33, C5, C6orf118, C8orf48, C9orf43, CABCOCO1, CACNA1E, CADM1, CAMK2A, CAPN6, CASP7, CATSPERT, CC2D2A, CCDC14, CCDC160, CCDC171, CCDC181, CCDC184, CCDC30, CCDC66, CCDC80, CCDC88A, CCDC92,
CCDC93, CCKAR, CCNG2, CCNI, CCNT2, CCP110, CD47, CDADC1, CDC14A, CDC42EP4, CDH10, CDH11, CDH2, CDH20, CDK19, CDK2, CDK5RAP2, CDKN2C, CDYL2, CEMIP2, CENPF, CEP112, CEP126, CEP135, CEP15,
CEP162, CEP19, CEP192, CEP290, CEP295, CEP41, CEP78, CEP97, CETN2, CFAP210, CFAP221, CFAP251, CFAP44, CFAP47, CFAP53, CFAP54, CFAP91, CIBAR1, CKAP2, CLASP1, CLEC4E, CLHC1, CLIP1, CLIP4, CLN5,
CLVS2, CLXN, CMPK2, CNGA3, CNGB1, CNOT6, CNRIP1, CNTN4, CNTNAP2, CNTNAP3B, CNTRL, COL11A1, COLGALT2, COMMD3, COMMD3-BMI1, COPZ1, COQ7, CPE, CPLANE1, CRB1, CREB5, CRPPA, CRTC3, CRYZL1, CSRNP3,
CTNNA3, CTSO, CUBN, CXCR4, CXXC4, CYP27C1, CYP2C8, CYP46A1, CYP7B1, DACH1, DAZAP2, DCAF10, DCAF12, DCC, DCDC1, DCLK2, DCLRE1C, DCP1A, DCTN4, DCTN5, DCX, DDHD2, DENND1B, DENND5A, DENND5B,
DENND6A, DERA, DET1, DHFR, DHX32, DHX40, DICER1, DIO2, DIXDC1, DLX1, DMXL2, DNAAF11, DNAAF3, DNAH10, DNAH5, DNAH6, DNAH7, DNAI4, DNAL1, DOCK10, DOCK11, DOCK7, DPY19L2, DPY19L4, DPYSL2,
DRC1, DRC2, DRC9, DRP2, DUSP28, DYNC2LI1, DYNLL2, DYNLT2B, DYRK3, E2F7, EFCAB6, EFCAB7, EFHC1, EFNA5, EIF4ENIF1, ELAVL4, ELOVL2, EML6, EMX2, ENC1, ENKUR, ENPEP, EPB41L5, EPC1, EPHB1,
ERCC4, ERCC5, ERI2, ERMARD, ERV3-1, ETV5, EXOC6, EXOG, EXOSC6, EXT1, EZH2, FAABTP, FABP7, FAM110B, FAM114A2, FAM120B, FAM13B, FAM161A, FAM161B, FAM167A, FAM181B, FAM204A, FAM81A, FANCI, FBN1,
FBN2, FBXL17, FBXO16, FBXO4, FCHSD2, FCRL3, FGF9, FIGN, FIGNL1, FKBP7, FKBP9, FLRT3, FMN2, FMNL3, FNDC3A, FNIP2, FOLH1, FOXC1, FOXD4L5, FOXG1, FPGT, FRMD4B, FRYL, FSD1L, FSIP1,
FSIP2, FSTL5, FTO, FUT8, FYCO1, FYN, FYTTD1, FZD1, FZD9, GABPB2, GABRG3, GABRR2, GALC, GARIN1A, GAS2, GAS2L3, GHR, GLI3, GLRB, GLT8D1, GLYATL2, GNG2, GOLGA8A, GPATCH11, GPHN,
GPM6A, GPR135, GPR149, GPR161, GPR85, GPRASP1, GPRASP2, GREB1L, GRIN3A, GRK4, GRK5, GSDME, GSTM3, GSX2, GTF2IRD2B, GUCY1A1, GUCY1B1, H2AZ2, H2BW2, HAND2, HCFC2, HECTD2, HECW2, HFM1, HGSNAT,
HHAT, HIPK2, HMGCLL1, HMGN2, HOOK3, HOXA2, HP1BP3, HS2ST1, HSF2, HTR2A, HYDIN, ICA1L, ID4, IFIT5, IFT38, IFT56, IFT70A, IFT70B, IFT81, IFT88, IGFBP5, IL17D, IL7R, ILDR2, IMPG2,
INIP, INSM2, INTS6L, INTU, INVS, IQCK, ITPRID2, KALRN, KAT2B, KAT6A, KBTBD11, KBTBD6, KCNA2, KCNJ8, KCNK10, KDM1B, KDM5A, KIAA0319, KIAA0408, KIAA0586, KIAA1549L, KIAA1755, KIDINS220, KIF15, KIF18A,
KIF24, KIF26B, KIF3A, KIF4A, KIFAP3, KITLG, KLF12, KLHDC1, KLHDC10, KLHDC8A, KLHL27, KLHL41, KLHL8, KLRC2, KMT2A, KMT2E, KNTC1, KRABD4, LCA5L, LCOR, LEF1, LETM2, LHX2, LHX9, LIN52,
LIPG, LIX1L, LMLN, LNX1, LONRF2, LOXL4, LPIN1, LPIN2, LRP2, LRRC17, LRRC37A3, LRRC49, LRRC4C, LRRC57, LRRC8C, LRRIQ1, LSAMP, LTBP1, LUM, LYRM2, LYST, LZIC, LZTFL1, MACROH2A1, MAGI3,
MANEA, MAP1B, MAP3K13, MAP6, MAP7D2, MAP9, MAPK10, MARCHF5, MARCHF6, MARCKS, MARF1, MATCAP2, MBNL1, MBOAT2, MEAF6, MECOM, MEGF9, MEIS1, MEIS2, MEOX1, MEST, METAP1, METAP2, METTL24, MGAM2,
MKI67, MKRN3, MLLT3, MMP1, MMRN1, MMS22L, MOK, MORC4, MORN2, MPPED1, MRTFB, MSI2, MSL1, MSL3, MTMR4, MTSS1, MTTP, MUSK, MXRA5, MYO16, NAALAD2, NAB1, NADK2, NAIP, NAV3,
NBPF1, NBPF10, NBPF12, NBPF14, NBPF15, NBPF20, NBPF26, NBPF8, NCALD, NCAM1, NCKAP5, NCOA6, NCR3LG1, NDFIP1, NDP, NDST4, NEK10, NEK2, NEK6, NELL2, NEO1, NETO2, NEUROD4, NEUROG1, NEXMIF,
NF1, NIN, NIPSNAP3B, NKAIN3, NLRP14, NME5, NME6, NMNAT1, NMT2, NNT, NOG, NOSTRIN, NOTCH2NLB, NOVA1, NPAS3, NPHP1, NPIPA8, NR2E1, NRCAM, NRIP1, NSD3, NSG2, NUCB2, NUP62CL, OBI1,
OCA2, OR2L13, OSCP1, OTX2, OXSM, PACRGL, PALLD, PALS1, PARD3B, PARP11, PARP16, PARP6, PARVA, PBK, PCDH10, PCDH17, PCDHB10, PCDHB11, PCDHB14, PCDHB2, PCM1, PCNX4, PDE10A, PDE3B, PDIK1L,
PFN2, PFN4, PGAP1, PHACTR3, PHACTR4, PHKB, PHOX2B, PHTF1, PHYHIPL, PIBF1, PIERCE2, PIGM, PIGX, PIH1D2, PIK3R1, PIK3R3, PKIA, PKN2, PKNOX2, PLAGL1, PLCE1, PLEKHG1, PLGLB1, PLGLB2, PLXNC1,
PM20D2, PNMA2, PNOC, POU3F3, PPFIA2, PPIL6, PPIP5K2, PPP1R9A, PPP2R5C, PRC1, PRDM16, PRDM2, PRDM4, PRIMPOL, PRKCE, PRKD1, PRSS23, PRTG, PRXL2A, PSD3, PTBP2, PTN, PTPRN2, PTPRU, PUS10,
PWWP3B, PYGO1, RAB11FIP2, RAB8B, RAB9B, RABGAP1, RACGAP1, RADX, RARRES1, RBM24, RBMS2, RCOR3, RELN, REV3L, RFX3, RFX4, RFX7, RGS20, RGS22, RHOBTB1, RHOJ, RHOU, RIIAD1, RNF103, RNF103-CHMP3,
RNF146, RNF169, RNF175, RNFT1, RP9, RPGRIP1L, RSPH14, RTL5, RTL9, RTN1, RUFY2, SAMD15, SAMD9L, SAMTOR, SANBR, SAP30L, SAXO6, SCCPDH, SCD5, SCGN, SCML1, SCN3A, SCRG1, SCRN3, SCUBE3,
SCYL3, SEC61A2, SENP7, SERP2, SERTAD2, SERTAD4, SESTD1, SETBP1, SFT2D2, SH3BGRL, SH3RF1, SHC3, SHC4, SHROOM3, SHTN1, SIMC1, SIPA1L2, SKA2, SLC10A7, SLC16A14, SLC16A6, SLC16A9, SLC17A6, SLC1A2, SLC25A21,
SLC25A51, SLC25A53, SLC30A4, SLC35D1, SLC35F1, SLC39A6, SLC40A1, SLC4A8, SLC8A1, SLC9C2, SMAD3, SMAD9, SMAP2, SMIM17, SNX19, SOAT1, SOBP, SOSTDC1, SOX1, SOX11, SOX5, SOX6, SOX9, SPA17, SPAG17,
SPAG9, SPATA17, SPATA4, SPATA6, SPATS2, SPEF2, SPG11, SPICE1, SPMIP4, SPOP, SPRED2, SPRY1, SPRY2, SREK1, SRR, SRSF12, SSBP2, SSH2, ST6GALNAC5, ST8SIA1, ST8SIA2, ST8SIA4, STK33, STMN2, STMN4,
SULT1C4, SV2C, SVIL, SVIP, SYBU, SYNE1, SYNE3, SYNJ1, SYNRG, SYT9, SYTL2, SYTL4, TADA2A, TAF9B, TAFA2, TANC2, TAOK3, TBC1D12, TBC1D19, TBC1D5, TBC1D9, TBR1, TBXAS1, TCEAL7, TCTN1,
TCTN2, TENM2, TERF2IP, TET2, TEX26, TEX9, TGFB3, TGFBR1, THEM4, TLE4, TMEM106C, TMEM131, TMEM14A, TMEM169, TMEM17, TMEM170B, TMEM178B, TMEM182, TMEM196, TMEM209, TMEM218, TMEM260, TMEM265, TMEM62, TMEM67,
TMEM74, TMPRSS4, TMSB15B, TMSB15C, TNFAIP1, TOGARAM1, TOX3, TP53BP1, TP53BP2, TP53INP2, TPH1, TRDMT1, TRIM36, TRIM44, TRMT9B, TRPC3, TSHZ1, TSPAN3, TSPYL4, TSTD2, TTC3, TTC8, TTLL11, TUBA1A, TUBGCP4,
TUT4, TXNL4B, TYMS, UBE2R2, UBTD2, ULK2, USP24, USP3, USP30, USP40, USP42, VAX1, VEZF1, VPS13B, VPS36, WASF1, WDR17, WDR31, WDR47, WIPF1, WNT2B, XPA, XYLB, YAF2, YLPM1,
ZBTB10, ZBTB16, ZBTB18, ZBTB20, ZC3H12C, ZC3H8, ZDHHC15, ZDHHC21, ZEB1, ZEB2, ZFHX3, ZFHX4, ZFP1, ZFP28, ZFP30, ZFP90, ZHX1, ZIC1, ZIC4, ZKSCAN2, ZKSCAN8, ZMAT1, ZNF10, ZNF112, ZNF117,
ZNF154, ZNF184, ZNF197, ZNF221, ZNF25, ZNF285, ZNF287, ZNF410, ZNF432, ZNF433, ZNF436, ZNF440, ZNF441, ZNF462, ZNF473, ZNF487, ZNF491, ZNF518B, ZNF521, ZNF527, ZNF568, ZNF584, ZNF599, ZNF624, ZNF641,
ZNF664, ZNF704, ZNF713, ZNF763, ZNF789, ZNF800, ZNF84, ZSCAN29, ZSCAN9, ZSWIM2, ZSWIM5, ZSWIM6

Decreased expression (678):
A2ML1, A4GALT, AARS1, ACAP1, ACO1, ACP5, ACSBG1, ADAM8, ADAMTS19, ADAMTS8, ADAR, ADARB2, ADCY2, ADCY5, ADGRG2, ADGRG5, ADIPOR1, ADRA2B, ADRA2C, AEN, AFF1, AHSP, AK4, ALDH1A3, ALDOC,
ALPG, ANKLE1, ANKRD24, ANKRD27, ANO9, ANXA11, AOX1, AP1M2, APOA5, APOC1, APOE, ARFGEF3, ARHGAP23, ARHGAP4, ARHGAP8, ARHGEF10, ARHGEF35, ARHGEF5, ARID3A, ARPC1B, ARRDC2, ASPHD1, ATP2A3, ATP6V0A4, ATXN7L1,
AVPI1, AVPR2, B3GALT5, B3GNT2, B3GNT7, BAIAP2L1, BCAN, BCL6B, BEND4, BEST2, BICDL1, BICDL2, BOK, BOLA2B, BRINP1, BSPRY, BUB1B-PAK6, C11orf86, C13orf42, C19orf84, C1orf116, C1orf210, C1orf94, C1QL2, C1QTNF8,
C6orf132, CA7, CAPN12, CAPN13, CARD11, CARMIL1, CARMIL2, CASTOR1, CBR1, CCDC110, CCDC141, CCDC172, CCDC69, CCDC92B, CCL26, CD164L2, CD1D, CD24, CD55, CD7, CD9, CDA, CDC42BPG, CDC50B, CDH15,
CDYL, CGN, CHEK2, CHST13, CHST4, CHST8, CKMT1A, CKMT1B, CLCF1, CLDN10, CLDN6, CLDN7, CLDN9, CLEC4G, CLN8, CLSTN1, CNGA1, CNMD, COBL, COL16A1, COL8A2, COL9A3, COMT, CORO2A, COX17,
CPXM2, CPZ, CR2, CRB3, CRIPTO, CRIPTO3, CRISPLD2, CRYBG1, CRYGN, CRYM, CTSH, CTSV, CUZD1, CXCL12, CYB5A, CYP2S1, DAPK1, DAZAP1, DEF6, DEGS2, DENND1C, DGKK, DHRS3, DHX58, DMKN,
DMRTB1, DNMT3B, DPEP1, DPPA2, DPPA4, DPPA5, DSE, DSG2, DTX2, DYSF, EARS2, EGLN3, ELF3, ELMO3, ELOVL7, ENPP5, ENTPD2, ENTPD8, ENTREP1, EPB41L4B, EPCAM, EPHA1, EPHA8, EPHX1, EPHX3,
EPN3, EPOR, EPPK1, EPS8L2, ERBB3, ERICH1, ERICH2, ERP29, ERVH48-1, ERVMER34-1, ESPN, ESRP1, ESRP2, ESYT3, EXOSC7, F11R, FA2H, FAM110C, FAM124A, FAM163B, FAM169A, FAM222B, FAM3B, FAM90A23, FBXO2,
FBXO41, FGD5, FGFBP1, FGFR4, FHIP1A, FIBCD1, FKBP1B, FLT1, FOXA3, FOXD3, FOXH1, FOXI2, FOXI3, FOXO4, FRAS1, FRAT1, FRAT2, FUT1, FXYD5, FZD7, FZR1, GABRP, GABRQ, GALNT3, GALR3,
GCHFR, GDF3, GFPT2, GIPC3, GJB3, GLB1L3, GLS2, GOLGA6C, GOLT1A, GPR160, GRAMD2A, GRB7, GRHL2, GRID2, GRIN2D, GRM4, GRTP1, GSC2, GSTO2, GSTT2B, GUCY2C, H3C13, HAPLN3, HCN4, HERC5,
HERC6, HEXIM1, HHLA1, HIPK4, HLA-B, HLA-C, HLA-DRB5, HLA-G, HOOK1, HPSE, HRH3, HSD11B2, HSD17B4, HTR3A, ICA1, ICOSLG, ID1, ID3, IDO1, IFI30, IFITM1, IGFBP4, IGSF8, IL20RA, IL23A,
IL34, ILDR1, ILRUN, INF2, IQGAP2, IRF6, ITGA6, ITGB4, ITGB5, ITIH5, ITLN2, ITM2A, ITM2C, ITPR3, IZUMO1R, JADE1, JADE2, JAKMIP1, JARID2, JPH1, KCND2, KCNG3, KCNH8, KCNK1, KCNK17,
KCNK5, KCNK6, KCNN2, KCTD14, KDF1, KDM4C, KIAA0040, KIF12, KLK10, KLK13, KLK4, KLK5, KLKB1, KLRG2, KRT7, KRT8, KRTCAP3, L1TD1, LAD1, LAMA5, LARGE2, LBP, LCK, LCN2, LHFPL3,
LLGL2, LOC102724560, LPAR3, LPCAT1, LRRC47, LRRC8E, LRRK1, LTC4S, LY6L, LYPD3, M1AP, MACC1, MAG, MAL2, MAP3K21, MAP7, MARCHF3, MARS2, MARVELD2, MARVELD3, MAT1A, MATK, MCOLN2, MCTP2, MDN1,
MFGE8, MFSD6L, MICB, MMACHC, MMP28, MOCOS, MRAP2, MRGPRF, MROH1, MT1F, MT1G, MT1H, MTA3, MTLN, MUC19, MUC3B, MUC4, MYBPC2, MYF5, MYH14, MYLIP, MYO1D, MYO1E, N4BP3, NANOG,
NANOGP8, NANOS1, NECTIN2, NEURL2, NFE2L3, NHERF2, NKX1-2, NLGN4X, NLRP12, NME2, NMRK2, NOA1, NOB1, NPY1R, NQO2, NRN1L, NUTM1, OGDHL, OLFM2, OLFML3, OR2A7, OR52A1, OR52N2, OSBPL10, OVOL1,
OVOL2, P2RX5, P2RY1, PACSIN3, PADI2, PAGR1, PALM3, PAQR5, PATJ, PCK2, PCNX2, PCSK9, PCYT1B, PDCD1, PDCD2L, PDLIM2, PDP2, PDXDC1, PF4, PGAM4, PHC1, PIK3R5, PIM2, PIM3, PIP5KL1,
PITX3, PKLR, PKN1, PKP3, PLA2G4C, PLAAT3, PLAAT4, PLEKHG6, PLIN3, PLPP2, PLPPR4, PLS1, PNPLA5, PODXL, POLR1D, POLR1G, POLR3G, POMC, POU5F1, PPARGC1B, PPL, PPM1H, PPM1J, PPM1N, PPP1R13L,
PPP1R14A, PPP1R1B, PRDM14, PRG2, PRKCB, PRKCQ, PRKG1, PROB1, PROKR1, PROKR2, PRR35, PRSS16, PRSS21, PRSS22, PRSS8, PSMB8, PSORS1C2, PTGDR, PTGER1, PWWP2B, PXDNL, PYCARD, PYDC1, RAB11FIP4, RAB17,
RAB20, RAB25, RABGAP1L, RAP1GAP2, RARG, RARRES2, RASAL1, RASD2, RASEF, RASGRP2, RASL11B, RASSF3, RBBP8NL, RBM47, RBPMS, RBPMS2, RET, RGL3, RHBDF2, RHOF, RHPN2, RIPK4, RIPOR2, RIT2, RNF125,
RNF144B, RNF44, RORA, RPL39L, RPP25, RSAD1, RTBDN, RTN4RL2, RYR1, RYR2, S1PR5, SACK1B, SACK1F, SACK1G, SALL3, SCGB3A2, SCN4B, SCNN1A, SCO2, SCPEP1, SEC14L2, SEC14L5, SEMG1, SFRP5, SH2D3A,
SH3GL2, SHANK2, SHFL, SHISA8, SLC15A3, SLC16A1, SLC17A9, SLC18A2, SLC19A3, SLC1A1, SLC24A3, SLC24A4, SLC25A4, SLC27A2, SLC27A6, SLC30A3, SLC38A4, SLC39A1, SLC39A11, SLC3A2, SLC43A1, SLC44A1, SLC45A3, SLC4A11, SLC50A1,
SLC51A, SLC52A3, SLC6A6, SLC7A10, SLC7A3, SLCO4C1, SMARCD2, SMCO4, SMIM3, SMPDL3B, SNAI3, SNCB, SNRPN, SNTG2, SORL1, SP8, SPDEF, SPDYC, SPINT1, SPINT2, SPMIP5, SPTSSB, SSTR5, ST14, ST6GAL1,
ST8SIA5, STARD8, STAT5A, STEAP2, STX6, SUSD3, SYK, SYN2, SYNE4, SYNGR3, SYNPO2, SYT13, SYT2, TAC4, TAF4B, TAFA4, TALDO1, TBC1D8, TC2N, TCERG1L, TCF15, TCF24, TDRP, TENT5B, TERF1,
TET1, TFCP2L1, THBS2, THEMIS2, THY1, TINAGL1, TJP2, TMC6, TMEM102, TMEM125, TMEM191B, TMEM37, TMEM38A, TMEM82, TMEM92, TMPRSS11E, TMPRSS2, TNFRSF10A, TNFRSF11A, TNFRSF8, TNFSF11, TNFSF12, TNMD, TOP1MT, TRABD,
TRAF3IP2, TRDN, TRIM10, TRIM15, TRIM54, TRIM71, TRIML2, TRIP6, TUBA4A, UBR5, UCMA, UGP2, UGT3A2, UNC13A, UNC13D, UNC5B, UNC93A, USHBP1, USO1, USP44, UST, UTF1, VAMP8, VASH2, VASP,
VENTX, VIL1, VIPR1, VRTN, VSNL1, VWA2, VWDE, WASF2, WIF1, WWC1, YIPF2, ZBTB44, ZBTB7A, ZBTB7B, ZDHHC22, ZDHHC23, ZFP42, ZFYVE21, ZFYVE28, ZMYND8, ZNF101, ZNF165, ZNF367, ZNF398, ZNF525,
ZNF589, ZNF860, ZSCAN10
